Organism: Homo sapiens
Source: Enrichr library Sciplex Drug Perturbation Signatures 2025
Set type: genes differentially expressed after treatment with a drug or compound
Resource: https://jaspar.elixir.no/

Up-regulated or higher (498):
MFSD12, TTC27, ADGRB3, NFYC, TMF1, ACLY, UBE2G1, RCSD1, CCDC12, RHOG, RPL27, ATAD3B, NUP214, RIPOR3, GALNT11, RBMX, CDC123, CCM2, ST8SIA6, AKR1C1, GABPB1, PPIH, ALDH1A2, AEBP2, RMND5B,
ZC4H2, KANSL2, TENM1, ENOSF1, ARHGAP6, NUP153, H2AC6, RPL30, RPL37A, EPC2, EZH2, EEF2K, EPB41, ATP1B3, EIF3I, PPM1H, AQR, STAT3, AFG1L, LARP4, PHF12, OGA, AP1G1, SCYL2, TWSG1,
USP48, WASF2, ILRUN, FASTKD1, NSD2, JRK, COP1, WDR82, PRKRIP1, GINS4, SSR1, WDR70, FNBP1, PHF20, ICMT, UPF3A, KIF18B, BMP2K, CNST, VPS54, ACSS2, ELP4, SLC2A3, CYCS, SEC23B,
NAA11, CSTF3, ARCN1, LRRC4B, NF1, NAV1, RAB2A, ALKBH5, PARD3B, SLC43A3, STRN, KIF15, LRIF1, GJB2, RRBP1, UBE2H, VPS72, TCERG1, ATG13, CCDC66, IL15RA, FBXO11, CUTA, NAE1, FGGY,
SORT1, NIPSNAP2, TFRC, LTBP1, NDUFAF2, PPP1R9B, MYCBP2, KIF2A, MIB1, NSMCE2, GIT1, CDK13, SF3B2, LOC112694756, TTC17, KDM5B, XPO1, TUBA1B, SEPTIN6, HSP90B1, WDR45, NCOA3, ETF1, RICTOR, NFU1,
WDTC1, GPHRA, HBG1, SEC13, CALM1, EP400, CEP57, NAA25, DMD, TTC21B, SDHC, IFNAR1, RALGDS, NCK2, ATM, ST6GAL1, UBA52, TOR1B, RPAIN, PKM, SCD, KCTD9, KLHL2, RILPL1, SPIDR,
B4GALT5, SSX2IP, DHRS3, CHD4, GNB4, HERC2, WWP1, SLC7A5, OS9, USP4, TBC1D5, FLAD1, BRD4, SLC25A37, TMBIM6, ODR4, FCHSD2, FOSL1, NETO2, ENO1, OLA1, ARHGAP15, IREB2, KPNA6, SYCP2L,
STXBP5, SZRD1, SLAIN2, POLR2E, MAPK14, STAU1, AATF, APTX, KYNU, TCF12, SFXN5, CGGBP1, DNAJC11, HBG2, TMEM87A, NCAM2, KMT5B, VCL, OSTC, EIF2S3, FDFT1, KCNJ6, YWHAZ, TMEM164, SERP1,
NRDC, CHCHD3, SPATC1L, RBL1, PRAME, UBL4A, MTDH, STX6, PGK1, IMMP2L, POLR2J3, COMMD1, PDS5A, ASXL2, GAPDH, TMEM120B, ZSCAN5A, BBLN, NUP88, RNF4, PPM1E, RAB3GAP1, PUM2, NOP56, GSTO1,
WDHD1, PBRM1, MARCHF3, CAMKMT, TAF2, SPPL3, CNOT4, IARS1, COG5, DCAF7, PHLPP1, DTL, DFFA, ABCA8, NCOA1, R3HDM2, SZT2, CATSPERB, NEK1, YIF1B, UBR5, RIOK1, COX6B1, GABRG3, KGD4,
ZFP64, RORA, MLEC, RAD23B, LGALS8, TMEM131L, INPP4A, TRIP12, RUNX1, RCL1, TRIM56, SIPA1L1, FHIT, MEF2C, ZNF600, SEPTIN7, ZCCHC7, RLF, NUDC, MYEOV, MCTS1, PDIA3, SUSD1, MBNL1, TMEM168,
SENP6, DCBLD2, TMEM165, ANTXR2, RANBP10, NOL10, EYA3, PTPN4, DYRK1A, ARL15, RBM39, SKIC3, TPK1, MAD1L1, WDFY2, MBTD1, YBX1, TM9SF4, UBTF, RPL32, LEPROT, ZZZ3, FUBP3, SLC35E3, ENPP3,
VPS41, WSB1, SMARCC2, DNAJC1, WDR44, CALR, MICAL3, YIPF5, PRELID2, MPG, ANK3, ESYT1, FAM193A, NDRG3, DROSHA, NDUFS5, SCAF11, MYL6B, MGAT5, DOCK8, HAUS2, CA8, GPR107, PTGES2, DPF3,
GATAD2B, TANGO6, HBA2, MTHFR, NACA, SERBP1, DDX6, DAPK1, MAP4K4, HMGCS1, HMGA1, ZFAND6, CLYBL, TAOK3, CENPK, ERMP1, SFXN1, TNIK, USP14, ACTN4, RPLP2, ZZEF1, COG4, MYBL2, ANKIB1,
NFATC3, LBR, NOP58, USO1, CLCN3, SCFD2, PTGES3, KIF18A, THADA, GSR, TAMM41, WEE1, LTN1, PPP2R5C, CIZ1, OGDH, MRPL48, ECD, PSMD8, MBTPS2, PDHX, GFOD1, HSPG2, EXOC6, RAB31,
SUPT3H, ZNF562, SMG5, LDHA, POU6F2, MAP3K7, UBE3A, FAM133B, SLC44A5, CAB39, CDC42BPA, OTUD5, POLR1B, STIL, RPS6KA3, CREB5, XIAP, RNASEH1, ASH1L, PSME3IP1, INO80, MYO1D, RPLP1, TNNT1, LLGL2,
SLC20A1, FBXL20, KLHDC4, WDR41, MYADM, EIF3A, CDKL1, CAPZB, ATP2A2, PPIB, TIMP1, BCOR, PPP6R3, PPIL2, PPP3CC, MFSD2B, RMDN3, DPM1, SMYD3, ZEB2, SLC11A2, ACTG1, ZBTB43, NPM1, PLEKHA2,
BTRC, EEA1, CREBBP, TOMM20, MICU1, NCOR2, SSB, GOLGA8B, ADGRE2, UBE2I, METTL8, AGO3, CD53, SCN9A, STAU2, EPS15, RCOR1, RTN4, PAN3, PSMB7, TBCA, RAB10, CUL5, MUSK, FER,
CST3, CA12, RELCH, CS, CLSPN, INSIG1, CNOT2, LRPPRC, MAST2, F8, STX8, ACACA, CCNT2, ATP11B, UBXN4, GNGT1, DNM1L, RAB3GAP2, GBE1, PLCB1, BUD23, ZDHHC21, ITGB1, EIPR1, FIRRM,
AP2S1, PRKCB, ACTR3, PNN, UBE2K, SLC20A2, CARD11, SCAI, ARAP3, FAU, RAB22A, CLINT1, ZNRF1, VIM, TNFRSF1B, PICALM, KIF1B, GSE1, PIP4K2A, LDHB, NUDT4, FNDC3B, CNNM4

Down-regulated or lower (499):
MKLN1, EIF4EBP2, KRT18, GTF2F2, MAST4, RFX7, VAPB, ZFR, USP15, BRD2, AFG2A, GNPTAB, MFHAS1, NUP205, KDM2B, HMBOX1, CLPTM1, NUSAP1, PIAS1, YME1L1, COA1, ZNF121, RBM6, TRIM27, ICA1,
PHF14, CDYL, HPCAL1, MAP4, PRDX1, DPP8, PI4KA, BRIP1, TCAF1, VWDE, FTH1, NT5DC1, GDNF, PPP1R21, ATP13A3, EDARADD, HDLBP, TYW1B, SATB2, MARK3, NDUFS1, TBL2, WNK1, SSH2, GPCPD1,
FBXO42, UBE3D, PLCL1, CACUL1, SEH1L, MTPN, RPL12, FBXL13, GPHN, LPCAT3, CREB3L1, RPF2, MMS22L, DIAPH1, MAN2A1, PSMA5, GTF2IRD1, ZC3H15, LPIN1, ZC3HC1, CNKSR3, TCFL5, PPP2R5A, RRAS2, RSRC1,
KIF4A, RABL6, MTM1, ACIN1, KRT8, FAM168B, PHTF2, ZFPM2, UBR4, AHCTF1, GAB2, PACSIN2, TRAPPC9, LNX1, RPS2, PDE3B, TOP2A, UQCC1, SLC25A2, CRTC3, CERS6, FANCA, RANBP3, HIP1, NFE2L2,
MYO9B, KIZ, RPRD1A, SHLD1, DNM2, PRKCA, GOT2, NUP210, JMJD1C, FAF1, SNTB2, NMU, CENPP, FDPS, CCT3, RFX3, HS2ST1, GPATCH8, ECHDC1, AGPS, SCMH1, MIER1, PPP1R12A, BBX, POLD1,
SYAP1, MTREX, FRYL, USP6NL, ITSN2, SMAD3, RPS6, MFSD11, YTHDC2, KCNQ5, CUX1, UBR1, CBX5, HDGF, SMAP1, MAP3K4, DDHD1, SYNGAP1, PTPN2, KAZN, RAB11FIP1, OGT, KATNBL1, SEMA3A, TUBB,
FCGR2A, CAPRIN1, STX5, PHC3, MPHOSPH9, TBL1XR1, ETNK1, TMEM245, HSPA5, SLC35D4, GMPS, ECPAS, AAK1, DCAF6, MAN1A2, ETV1, NGLY1, AIG1, TET1, KRI1, XPO5, ENSA, HNRNPC, ADNP, CCND3,
NARS1, TIMM44, ARID3A, SLC25A13, ERCC8, ATXN2, CLEC16A, URB1, CLTCL1, MRPS18B, CENPE, CDC42SE2, KIF13B, AFG3L2, SPG7, MDN1, CLTC, PSMB5, FAM222B, RSBN1L, PKP4, DNAJC7, XRN1, AHCYL2, NEBL,
CDKAL1, VAPA, KDM5A, KLHDC10, SMPD4, RNF10, NUP54, GNB1, CORO2A, ZYG11B, CDR2, UBE2G2, PHYKPL, SRSF4, PTPRS, HP1BP3, SRPK2, DHDDS, MTRFR, MCM4, CENPF, MCPH1, SMIM44, VPS13A, CORO1B,
GFPT1, PRKX, PARP1, NSD1, ADGRV1, USP1, SETD5, SFMBT2, SBF2, RBM26, FYCO1, CMC1, ARHGAP11B, CLASP1, MYLIP, ANXA11, ANLN, POLE, CHORDC1, CNOT1, VMP1, SMG1, RBL2, UBE2L3, EEF1D,
TMEM131, DNMT1, HACD3, NR6A1, TALDO1, SFTPA2, MED13L, SLC25A25, POLA1, RBBP8, HIPK3, GPC5, TCF25, ANKFY1, ANKLE2, CSPP1, CNIH4, ZDHHC9, ICE1, CMSS1, TPD52L1, POLR2B, MRPL13, ZBTB35, GAPVD1,
NSD3, CFAP251, PRPF4, NUP155, NDUFS4, NAA50, DDX10, CTBP2, SS18, ABL2, DIP2A, PTK2, SCAND3, LMAN1, TAC4, TGOLN2, SCAP, TAPBP, ATRN, CCNT1, CR1L, HELZ, TASOR2, KDM4C, IGF2BP3,
PRRC2C, ELOVL5, PLEKHA5, SMCHD1, MYO18B, MEIOB, CCT8, CD46, SND1, USP25, AGO2, BZW2, SRRM2, DENND5A, GRSF1, DOCK11, FRRS1, FLNA, PUS7, SLC35F5, FAM171A1, ST3GAL3, LATS1, CASP8AP2, DHX9,
SSBP3, SACS, BLVRB, HECTD4, TNKS2, CDC25C, GRAP2, MAML2, RABGAP1L, DYNC1LI2, SOX6, AGO4, MAP1B, SMAD2, BIRC6, KLF6, CSE1L, LAPTM4B, FBXO17, CPED1, TMEM181, RSRP1, UBE2E1, ATG10, DENND4A,
ERI3, PDCD11, RBM15, ATG7, PKNOX1, EIF4G2, STAT5B, PTRH2, MKI67, SNX3, MGME1, EFL1, SYNJ2, TLK1, RPLP0, ARID1B, TRPC1, CBL, MAN1A1, FAM178B, RPS24, TIAM2, LONP1, WWOX, LYRM4,
STRBP, HADHA, XRCC5, GLG1, VTA1, GNAQ, SERPINB6, JAK1, NUMB, ERI1, DDX46, BCR, RB1CC1, CLASP2, PRR12, SON, HBS1L, EIF4G3, CDK17, MRNIP, UBA2, RPS6KA5, ARIH2, PABPC1, BPTF,
KIF13A, LRBA, ACSL4, DNMT3B, NEDD4L, ADARB1, NPC1, JARID2, CNTNAP2, MACROD1, G2E3, IPO7, CEP192, PRKAR2B, REPS1, YY1, CDK6, SLC1A5, SLC25A15, SNX25, RPL28, KDM2A, KNL1, ABL1, SLC38A1,
FBXL5, KIF14, ACSM3, SP100, FOXP1, PDE8A, NUP107, TTC3, SLC6A8, PPP6R2, SLC9A1, TAF15, ABHD18, SET, EXT1, SMC6, PHF21A, CRPPA, ODF2, PPARD, ZBTB38, P2RX1, ATL2, CYFIP1, COTL1,
CD2AP, ZNF611, ZFAND3, SLTM, PMEPA1, HOMER1, SCLT1, UBR3, INPP5B, IGF2BP2, ESF1, APLP2, PKN2, MED13, ZNF292, NIN, MAP4K3, LARP1B, ZBTB44, PRPF6, P4HA1, CCNY, DHCR24, ZNF276, SERF2,
TTC7B, CBFA2T3, NAF1, SEC22C, TOP2B, CHML, KIDINS220, MCU, PRKCSH, TNRC18, SPG11, ZFYVE28, NCOR1, EHBP1, N4BP2L2, LYPLA1, SEL1L3, DCTN2, JADE1, TPR, CDC27, SLC39A11, SPTBN1, TRIM24

Gene list: K562 BARICITINIB 100NM 24H
